# CRCGN009_HEPG2_24H:J18

Organism: Homo sapiens
Source: Harmonizome dataset Carcinogenome Chemical Perturbation Carcinogenicity Signatures
Set type: small molecule perturbation
Association: gene-small molecule perturbation associations by differential expression of gene following small molecule perturbation
Measurement: gene expression by L1000 assay

DMSO perturbation at 24 h in HEPG2 (Carcinogenome)

Increased expression (23):
- UBQLN2 (ubiquilin 2)
- PPARG (peroxisome proliferator activated receptor gamma)
- NOTCH1 (notch receptor 1)
- P4HTM (prolyl 4-hydroxylase, transmembrane)
- ABCC5 (ATP binding cassette subfamily C member 5)
- INPP4B (inositol polyphosphate-4-phosphatase type II B)
- ABHD6 (abhydrolase domain containing 6, acylglycerol lipase)
- PLSCR1 (phospholipid scramblase 1)
- STK10 (serine/threonine kinase 10)
- BZW2 (basic leucine zipper and W2 domains 2)
- MLLT11 (MLLT11 transcription factor 7 cofactor)
- GATA3 (GATA binding protein 3)
- ZFP36 (ZFP36 zinc finger CCCH-type)
- HERC6 (HECT and RLD domain containing E3 ubiquitin protein ligase family member 6)
- KCNK1 (potassium two pore domain channel subfamily K member 1)
- CHEK2 (checkpoint kinase 2)
- RALGDS (ral guanine nucleotide dissociation stimulator)
- C2CD2 (C2 calcium dependent domain containing 2)
- RPP38 (ribonuclease P/MRP subunit p38)
- PTK2 (protein tyrosine kinase 2)
- NSMCE4A (NSE4A component of SMC5/6 complex)
- HEBP1 (heme binding protein 1)
- KLHL9 (kelch like family member 9)

Decreased expression (23):
ST6GALNAC2, OXA1L, HLA-DMA, FAIM, CSK, GNAS, PEG10, EGF, PCK2, HEATR1, CDC20, TXNDC9, GLOD4, SCMH1, DERA, CRISP2, CCNB2, TBX2, HTATSF1, CHMP4B, IDH1, NVL, CHST1
